HIF-2alpha depletion GDS2760 mcf7:119
Homo sapiens, Enrichr library MCF7 Perturbations from GEO

Study: GDS2760
Set type: genes differentially expressed in MCF7 cells after a perturbation
Resource: http://www.ncbi.nlm.nih.gov/geo/

Up-regulated or higher (334):
SFXN2, IARS2, HAGH, RBPJ, LUZP6, RPL22, FTH1, EXOSC8, UQCRFS1, CSDE1, LMNB1, FBL, ENO1, ARL6IP1, TUBB, ENO2, TUBB4B, BTBD1, CHMP2A, PRSS23, UBE2C, VKORC1, CA2, RPL23A, AP2S1,
KRT18, PSMA1, HNRNPUL2-BSCL2, HIF1A, PHB2, PIH1D1, C6orf120, TXNIP, MRPL27, UFD1, DAZAP2, GGCT, PPP4C, ACTG1, JARID2, MYO5C, VLDLR, NAA50, MRPS23, MT-ND3, GRPEL1, INSIG1, H2BC12L, EGR3, ATP5F1B,
RBM4, P4HA2, TPRG1L, ALDH9A1, RNF138, ANLN, MELK, NCOA3, PPIF, MT1H, BUD23, RRM2, UGCG, AP2M1, CDH1, ANP32B, NCOA4, TXNRD1, RRM1, CFL2, RAMAC, CCDC6, HMGN1, POM121C, UBE2S,
RRAGD, ATXN10, ATP5F1A, NELFCD, IMP3, ZNF511, EMB, NRBP1, STRAP, EIF3CL, NRIP1, MSH2, ATP6V1E1, PDCD10, SLC35B1, TUBB6, CYP1B1, PNRC2, HOMER1, PLEKHB2, PRC1, NDUFV2, PABPC4, PPP1CA, WDR54,
SLC38A2, GTF3C6, HNRNPK, TBK1, GAPDH, BCKDK, PSMG2, S100A7, CSE1L, NQO1, NPM1, CDKN1B, HLA-C, STRADB, SNRPD3, RNF139, SSR2, KRT80, NCAPG2, DDX5, PTMA, TALDO1, CHCHD2, HMOX1, PFN2,
TMEM64, CBFB, TPD52L1, TRIP13, PSMA4, PUDP, KPNA2, BNIP3L, LOC100505937, PCBP1, MDH1, SRM, DDOST, SLC7A5, GARS1, H3-3B, MT1X, RPS23, SYNGR2, PAIP2, SYAP1, SMAP1, NME1, FAM217B, SRP72,
S100A9, RPS6KB1, TOMM6, PET100, RDX, BLVRB, PDCD4, EDF1, RBM3, CCNG1, CDC25B, GYS1, SEMA3C, MRPL37, LBR, PPP2CB, ACTB, VDAC2, HMMR, HSPA8, DDX1, AKR1C2, ZNG1A, GPRC5A, PTTG1,
CDCA4, SORT1, CDKN3, PSMD6, HMGB1, CCNB1, GLIS2, TOMM20, PSMA7, CHMP2B, PSMD8, BZW1, HK1, LSM3, MAPK6, SRSF2, PSMC5, PDK1, H1-0, CYC1, SYPL1, CEBPB, RTL8C, SLC25A3, OXSR1,
TRIM16, NHERF1, E2F7, ARL8B, TMEM150C, TMEM135, MAPRE1, TRMT112, CDK2AP1, BEX3, CCDC47, RPSA, DBF4, VTA1, CCT7, COPS3, PPP1CC, ZFYVE21, SLC25A5, ERMP1, JPT1, PSMA6, EGLN1, MLF2, DDX18,
GSTO1, CD63, GBE1, MT2A, DDX3X, SAP18, UBE4A, MT1HL1, PARD6B, EIF4A1, MAP3K1, CALM2, AGO2, PSMB4, ANXA2, RPL13A, PTP4A2, SULF2, PRR13, TPX2, FOXD1, BCAS2, KRT6B, RPL8, PSRC1,
RPS26, DDX41, RAB5IF, GMFB, MRPL17, ARPC2, DICER1, UGP2, RPN2, PPME1, RPL3, PRPF8, TUBA4A, PRMT6, ZNF680, FN1, MMADHC, AURKA, OAZ1, PSMD14, ATP5F1C, ESRP1, SKA2, BNIP3, UBC,
C2orf69, ATP6V0D1, AK4, HMGN2, IARS1, CEACAM6, ARPC1A, PSMB1, SMS, PSMC6, PDIA6, PRDX1, SLC39A6, NPTN, PTTG1IP, KIF5B, PSMB3, EEF1B2, PPIA, TMED2, WDR83OS, NUCKS1, HSPB1, PSMC3, G6PD,
TUBA1C, NOMO2, HNRNPA1P10, VAMP8, RAP1B, PPP3CA, H2BC12, VDAC1, SRPRA, VAMP7, NEK7, LYPD3, RNF181, SNRPB, NOTCH2, MKNK2, SEC31B, YBX1, FHL2, PSMC1, MTCH2, UXT, POLR2H, HMGB2, PLOD2,
SPPL2A, HSP90B1, RAN, SLC25A6, COIL, CKS1B, RRAGA, FAM162A, VPS51

Down-regulated or lower (266):
MTA1, PTPRO, PABPC3, ATP5F1E, RPL9, RAB13, TFF1, IER5L, CMC1, SETP4, EEF1AKMT1, BOLA3, PPA1, RSL24D1, IGFBP5, IFITM1, HMG20A, TRIB3, SNRPE, CITED2, THOC7, FAM89B, TMEM14A, MSMO1, B2M,
CIB1, GAS5, BASP1, METTL23, RPS5, GABARAP, NDUFAB1, H2BC5, RPL6, TOMM7, ARF4, LPCAT1, BANF1, DCPH1, IFI27, NFIL3, SEC22B, TPM4, F11R, PFDN4, FAU, IGFBP3, RPL24, ACKR3, PPIB,
PFN1, PRDX5, IBTK, LXN, SRP9, YWHAB, SKP1, NME1-NME2, RPS6, RPL32, PGAM1, SH3BGRL3, ECHS1, MRPL32, IGFBP4, MYL6, NOP10, SOX9, GATA3, CYB5A, SEC23A, ENOPH1, RPL18AP3, LOXL1-AS1, FABP5,
TMSB10, ID1, ETFA, SELENOF, TAF11, BCAS3, FASN, ATP1B1, PNMA1, IGFBP2, TMEM123, NACC1, SNRPG, PEBP1, HEY1, LOXL1, HSP90AA1, EEF1G, CD24, SSB, PCNA, GNA13, SERPINA3, PRDX2, VMP1,
DDR1, TFF3, BSG, TUBA1A, KRT81, NAP1L1, RTN3, SCD, PTMAP5, SPTSSA, RPS13, GRINA, ID3, DPYSL2, ADAR, RPL21, NUTF2, HSPA1B, LYPLA1, PDLIM1, LGALS3, EEF1A2, S100A16, HNRNPA3, NGRN,
CTBP2, RAD51C, H3P6, SUB1, S100A10, SNHG1, SRP14, IFI6, IFITM3, SUMF2, RPL26, YWHAE, RPL37A, MT-CO2, RPS25, AQP3, NDUFB1, RPL36AL, COPB1, BAMBI, SDCBP, ID2, CUTA, SH3BGRL, NONO,
KDELR2, ZDHHC20, PYGL, RPS29, HSPA1A, EEF2, CALR, DCAF6, FXYD3, USP32, RPL39, RPL34, BMI1, EPCAM, PSAP, PSME1, NME4, TMEM14C, NME7, UNG, SAT1, TMEM230, S100A4, CAPNS1, MALAT1,
RPL36, RPS20, RPL10A, MRPL18, ARL6IP5, DSP, KRT13, MT-CO1, SERINC1, CDIPT, SRSF9, GMNN, COX7A2, MT-ATP6, EIF4A2, EBPL, RPL7L1, RPL13AP6, AIDA, DDIT4, KRT15, SETD7, CD59, PFDN5, ZDHHC7,
JUND, RPL29, HSPE1, MIF, SDC4, SNRPD2, RPL5, IFT20, XPOT, IRF9, FLNA, SLC25A1, ABRACL, TRIM28, CTSD, TMSB4X, LSM14A, USP32P2, RPL41, CLIC3, JUNB, RPS17, SELENOT, RPL11, KDM5B,
SHISA5, TPBG, MT-ND4, DYNLL1, CAV1, UBA2, CIAO2A, RPS18, ARF3, KRT8, CPNE3, SNHG19, CCT3, ATP6AP1, NPC2, RPL4, S100A6, RPS8, HNRNPC, VASP, SELENOW, SERPINH1, S100P, GDI1, RBCK1,
CHMP5, MAZ, RPS27A, HILPDA, RPLP1, EEIG2, RPL35, RPL22L1, RPS21, ISG15, JTB, GNG10, PPDPF, RPL27, RPL7, EPAS1
